Organism: Homo sapiens
Source: Enrichr library Disease Perturbations from GEO
Set type: genes differentially expressed in disease samples or models against controls
Resource: http://www.ncbi.nlm.nih.gov/geo/

Up-regulated or higher (266):
ABHD17A, ADGRE1, ADI1, AKR1C3, ANAPC16, ANP32B, ARL6IP5, ARMCX6, ARPC3, ATP5F1E, ATP5ME, ATP5MG, ATP5MJ, ATP5MK, ATP5PD, ATP5PF, BTF3, BTG1, BTN3A2, C12orf57, CAT, CCL4, CCR3, CCR7, CD160,
CD247, CD3D, CD52, CD63, CD81, CD9, CFD, CLC, CLIC3, COMMD6, COPS9, COX4I1, COX6A1, COX6C, COX7A2, COX7C, COXFA4, CRIP1, CUTA, CXCR4, CYBA, DAD1, DBI, DCAF6, DDIT4,
DDX5, DEFA3, DENND2D, DOK2, DPEP2, DYNLL1, EEF1A1P9, EEF1B2, EEF1D, EEF1G, EIF3E, EIF3K, ELOB, EMP3, ERP29, FAU, FBL, FCMR, FGFBP2, GAPT, GIMAP2, GIMAP4, GIMAP5, GIMAP7, GNLY,
GOLGA8H, GSTO1, GYPC, GZMB, GZMM, HBA1, HBG2, HCST, HIGD2A, HINT1, HMGB1, HMGN1, HMGN2, HMGN3, HNRNPA1, HNRNPA1P10, HNRNPA3, HSP90AA1, HSPA8, ID2, ID2B, IDO1, IL2RB, IL7R, ITGB2-AS1,
ITM2A, JTB, KLRB1, KLRF1, LAMTOR5, LBH, LCK, LDHB, LEPROTL1, LGALS2, MIF, MRPS6, MT-ATP6, MT-CO1, MT-CO2, MT-ND2, MT-ND3, MT-ND4, MT2A, MYOM2, NACA, NAP1L1, NBPF14, NBPF15, NDUFA1,
NDUFA3, NDUFB1, NDUFB2, NDUFB4, NDUFB9, NDUFC1, NKG7, NLRC3, NOSIP, NPIPB5, NPM1, OAS1, OCIAD2, OLIG1, OST4, P2RY14, PARK7, PFDN5, PILRB, PLAC8, POLR2G, PPIA, PPP1CC, PRF1, PRSS33,
PSMA7, PTMA, PTMAP5, RAP1B, RBX1, RNASE3, RPL10A, RPL11, RPL12, RPL13, RPL13A, RPL13AP6, RPL14, RPL15, RPL17, RPL18AP3, RPL19, RPL22, RPL23, RPL23A, RPL24, RPL26, RPL27, RPL28, RPL29,
RPL3, RPL30, RPL31, RPL32, RPL34, RPL35, RPL35A, RPL36, RPL36A, RPL36AL, RPL38, RPL39, RPL4, RPL41, RPL5, RPL6, RPL7A, RPL8, RPL9, RPLP0P6, RPLP1, RPS11, RPS12, RPS14P3, RPS15,
RPS16, RPS17, RPS2, RPS20, RPS23, RPS24, RPS25, RPS27, RPS27A, RPS3, RPS3A, RPS4X, RPS4Y1, RPS5, RPS6, RPS7, RPS8, RPS9, RPSA, RTRAF, S100A10, SATB1, SEC61G, SELENOW, SEM1,
SET, SIGIRR, SLC25A3, SLC25A5, SNHG1, SNHG6, SNRPD2, SNRPG, SOD1, SPCS1, SPON2, SRP14, SSR4, SUB1, SYTL1, TBC1D10C, TBCA, TBCB, TCF7, TMA7, TMEM123, TMEM230, TMEM243, TMEM258, TMSB10,
TNFAIP8, TOMM6, TOMM7, TRBC1, TRIR, UBA52, UBB, UBL5, UQCR10, UQCRB, UQCRH, UQCRQ, UXT, VAMP8, WASH3P, ZFAS1

Down-regulated or lower (334):
ACSL1 ACTB ACTN4 ADA2 ADAR ADGRE5 ADM AGTRAP ALDOA ALOX5AP AMPD2 ANXA2 APLP2 AQP9 ARHGAP25 ARPC1B ARRB2 ATG2A ATP6V0B ATP6V0C ATP6V0D1 ATP6V1A ATP6V1B2 BASP1 C4BPA
C5AR1 CAPN2 CCL5 CCR2 CD14 CD37 CD55 CD74 CD93 CDA CEBPB CEBPD CFL1 CFP CHMP2A CHST15 CLEC4E CLIC1 CMTM2 CNN2 COTL1 CPPED1 CRISPLD2 CSF2RB CSF3R
CSK CST3 CSTA CTDNEP1 CTSA CTSH CTSS CXCR1 CXCR2 CYAT1 CYP4F3 DEDD2 DENND5A DUSP1 DYSF EFHD2 EIF3CL EVI2B F13A1 FCER1G FCGR2A FCGR3A FCGR3B FCGRT FCN1
FGL2 FGR FLNA FLOT2 FOS FPR1 FPR2 FRAT1 FRAT2 FTH1 FTH1P5 GAB2 GAPDH GCA GLIPR2 GLT1D1 GNAI2 GNB2 GPSM3 GRB2 GRN GTF2IP1 GZMH H2AC19 H2AC6
H2BC12 H2BC12L H3-3B H3P6 HBB HCAR3 HCK HCLS1 HCP5 HEXB HK1 HLA-A HLA-DMA HLA-DPA1 HLA-DRB1 HLA-DRB3 HLA-DRB5 HLA-E HLA-F HLA-G HLA-J HSD17B11 HSPA1A HSPA1B HSPA6
ICAM3 IER3 IFI30 IFI6 IFIT1 IFIT2 IFIT3 IFITM2 IFITM3 IFNGR2 IGF2R IGHG2 IGK IGKC IGKV3D-15 IGL IGLL3P IGLV1-36 IGLV2-11 IL10RA IL18RAP IL1B IQGAP1 IRF1 ISG15
ITGA5 ITGAM ITGB2 ITM2B JAML JCHAIN JUNB KCNJ2 KRT23 LAMTOR1 LAPTM5 LAT2 LCP1 LILRA2 LILRA3 LILRA6 LILRB3 LINC01000 LINC01002 LITAF LOC100133583 LOC100506979 LOC100510495 LOC652493 LRG1
LRP10 LRRC25 LRRK2 LSP1 LST1 LTA4H LYN LYZ MAN2B1 MBOAT7 MCEMP1 MEGF9 MGAT1 MKNK2 MME MMP9 MNDA MOB3A MPEG1 MSRB1 MX1 MX2 MXD1 MYD88 MYO1F
NAGK NAMPT NCF1 NCF1C NCF2 NCF4 NCOA4 NFAM1 NFE2 NIBAN1 NINJ1 NMI NRGN NUAK2 NUP214 OAZ2 P2RY13 PECAM1 PF4 PI3 PIK3CD PILRA PISD PLAUR PLBD1
PLEK PLEKHO1 PLEKHO2 PLP2 PPP1R18 PPT1 PREX1 PRKCD PROK2 PRPF8 PSAP PSMB3 PSMB9 PTAFR PTENP1 PTPN6 PTTG1IP PYCARD QPCT R3HDM4 RAB11FIP1 RAB31 RAB5IF RAC2 RASSF2
RBP7 RGS2 RHOG RNF13 RNF149 RNF19B RPS26 RPS6KA1 RTN3 S100A11 S100A4 S100A6 S100A8 S100A9 S100P SASH3 SDCBP SEC14L1 SECTM1 SELL SELPLG SEMA4B SEMA4D SERPINA1 SH3BGRL3
SHISA5 SIDT2 SIGLEC5 SLC2A14 SLC2A3 SNN SORL1 SQOR SRGN SRXN1 STAT3 STEAP4 STK10 STX10 STXBP2 SULF2 SUSD6 TAGLN2 TALDO1 TAP1 TCL1A THEMIS2 TIMP1 TKT TLR2
TLR8 TMBIM6 TMEM140 TNFAIP2 TNFRSF10C TNFRSF1A TNFRSF1B TNFSF13B TPD52L2 TRANK1 TREM1 TSEN34 TSPO TUBA1A TUBA1B TUBA1C TUBA4A TXNDC5 TXNIP TYROBP UBA1 UBA7 UBC UBE2L6 VCAN
VIM VNN2 VSIR WWC3 XPO6 ZDHHC7 ZFP36 ZNF467 ZYX

Set: autism spectrum disorder DOID-0060041 human GSE25507 sample 1022
Study: GSE25507
